Organism: Homo sapiens
Source: CM4AI KOLF21J CRISPRi Gene Perturbation Atlas, Harmonizome

Up-regulated genes (300):
CYP4F22 SELPLG CCN5 CLNK FBXO40 NTSR1 CCDC196 NRIP2 REC8 GOLGA8M PSCA TTC9C LVRN POLR3F WFDC1 CCP110 AMIGO3 SPI1 SIRT4 ADGRG3 RND3 WEE2 LRRC43 C16orf78 HEPHL1
CREB1 PRR35 SULT1C4 ALB MCOLN3 GARIN1A B3GALT5 SURF4 LOC124904411 KCNF1 P2RX2 FAM216B PCDHA6 KLHL10 SCGN NRAP TFB1M LTB4R2 CCDC6 EFR3B TNIP3 MYO7B CERKL FHOD1 SPHKAP
GYPB ZNF98 ATOSA TIGAR PHYH DAPL1 CCDC42 CYP2A6 CCER2 ENTPD2 RBM20 H2BC13 FAM199X ARL9 CLDN22 ERVV-2 IGFL4 MYL9 TRAM1L1 DMBT1 TAS2R13 MTMR2 A3GALT2 ADAMTS3 PRR15L
SMARCA5 SUN3 DHRS1 ABCG5 RAB43 CERS3 MR1 GOLGA6C CRYZL1 RENBP AQP1 MEOX1 NACA2 ABCB11 CFAP97 SYNGR4 ARHGAP28 TBC1D13 SLC51B FAM53B ROBO4 RASAL3 TCAP IRX1 CILP2
SMAD6 PAPSS1 ALKAL1 MLH1 TNS4 LCP2 ARF1 RASSF2 CALM1 PXDC1 TEX29 ATP6V1A TFPT ADGRE3 THSD7B OSTM1 HCRT SAR1A SSR2 SHBG SLC25A34 CIST1 CLIC1 CHRNA10 YAE1
TACR1 CYS1 RHAG PHETA2 OR2A7 CADM2 HKDC1 LCA5L CTIF TNFRSF4 TAF1L GNGT1 ZDHHC11 CIMAP1D ZNF593OS MMP28 DBX2 PLA2G10 FER1L6 EBI3 SPHK1 FAM219A PCDHAC1 FGF10 SCARA5
HSPA14 FLCN LRRC74B TLR5 TUBB3 PRR36 CKM SLC38A8 MRE11 OR13A1 GPATCH8 C11orf42 PPP1R14C CDCP2 SLC30A2 OR52A5 FAM174A PPP1R27 ZSWIM6 SLC5A7 LRRTM2 SMIM40 LHCGR BRAP ENPP4
MESP1 SIM2 EGFL6 SMIM32 RGL4 ZNF804B TMIGD2 VAV1 ICAM4 IFI27 VASH2 SERPINA5 CLEC19A NTRK1 ITGAM MYBPHL MS4A4A NPPA C17orf114 MIA TRAF3IP3 TMA7B PCDHGA7 MPZL1 DIPK1C
PSD2 GAPDHS KCNIP2 RSPH6A GPR26 MISP3 PYGM ZUP1 MLXIPL OR2H2 ALOX5AP SYTL4 CPHXL RSPH10B2 NDRG1 CLTB USP45 USH1G ZACN LRRC63 TAFA2 TAS2R5 RAC3 C22orf31 VSTM2L
TCFL5 PIP4P2 CD177 LY6H C8orf89 COPE NECTIN4 CCNA1 ERAS LRRC24 TCTN1 TEX14 SIX2 IGIP FAM86B2 GPR50 SRL PCGF5 ZDHHC19 SNX2 FMO3 C17orf113 CNTN1 PDCD1 ZNF426
GOLGA6L4 CDHR4 NTSR2 CYSRT1 GFY KASH5 SLC32A1 FGF9 PLB1 C10orf88 VIT PPDPF KLF6 PAX2 NCCRP1 TTBK1 CLCA1 ARL6IP1 NUDCD3 IQCN FRMPD2 IL40 MYOZ2 ALG1L2 PODXL
SPRTN FCER1G TCERG1L TMEM150B FBXL8 DPM1 SSTR1 C2CD4B NAT16 AMIGO1 ZNF407 TATDN1 CATSPERH KRT3 GABRB1 FGFR3 COL11A2 IMPG2 SYTL3 TPRN SLC25A45 TDRD6 LRRC19 MARCHF10 B3GNT8

Silenced gene: SUDS3
